# CPC018 MCF7 24H-menadione-10.0

Organism: Homo sapiens
Source: Enrichr library LINCS L1000 Chem Pert
Set type: genes differentially expressed after treatment with a drug or compound
Resource: https://clue.io/

Up-regulated or higher (54):
ACAA2, AKR1C1, AMDHD2, AOX1, APBB2, ARHGAP28, ASIC2, BBIP1, BHLHE40, CCL5, CCR9, CD93, CLTB, CPOX, CRB1, CRYGB, CTNNAL1, CYLD, CYP2A7P1, DICER1, DNAI2, DVL1, ERAP1, ETS1, FBXO7,
FSD1, GLRA3, GNG5, H2BC8, IL16, IL21R, KCND3, LOC100170939, METTL4, MIA2, NOC2L, PGAM1, PHKA1, PLEKHH3, PPIL2, PRKX, PROS1, PTK2B, PWP1, RPAP1, RPL3, SLC25A13, STK10, SYNGR3, UBQLN2,
UBR7, USP14, XPO7, ZWINT

Down-regulated or lower (34):
ADGRB3 ANKRD36BP2 AP3D1 ARHGAP35 ASAP3 ASMT ATP2A3 ATP6V0C ATP6V0E1 BCAT1 BCL7A CALU CASP10 CD55 CDADC1 CLCNKB CMAS COCH CPS1-IT1 CREBZF DNAJA2 DYNLL1 EIF3M GATD3 GNB5
GPR161 MTERF3 NET1 REX1BD RSRP1 SMARCC1 WIPF2 ZNF821 ZNF862
